# ADCY6

Organism: Homo sapiens
Source: CM4AI KOLF21J CRISPRi Gene Perturbation Atlas, Harmonizome

Up-regulated genes (231):
ADAMTSL1, ADGRG7, ADRA1D, ADRA2A, AGBL4, ALDH3A1, AMH, ANKRD40CL, ANO3, APOBEC3G, APOC2, AQP3, ASCL2, ASCL3, ATP1A1, ATP6V0D2, AWAT1, AZGP1, BHLHA15, BPNT1, BTAF1, C10orf90, C1orf105, C22orf31, C2CD4A,
C3orf80, C8G, CACNG2, CAPN11, CARD18, CARD9, CATSPERZ, CD300A, CD48, CELA1, CEP128, CFAP299, CFAP47, CIMAP1D, CITED1, CLCF1, CLDN2, CLDN5, CNDP1, CNGB3, CNTF, CPA3, CPM, CPO, CR1,
CRACDL, CRHR1, CXorf65, CYP2C19, CYRIB, DCLK3, DENR, DMRTB1, DPP9, EFCAB3, EMP1, EPCIP, ERAL1, FAM186A, FAM221B, FAM43B, FAM89B, FBXO40, FPR1, FSTL3, GABRB2, GALNTL5, GATA5, GDF5, GDPD3,
GGN, GJB3, GLIS2, GOLGA6A, GPR162, GPR180, GPR61, GPRC6A, GRM2, GSPT1, GSTT2B, GTSF1, GUCY2D, H3-5, H3C13, HLA-DPA1, HPX, HSD17B3, HTR3B, IHO1, IL1R1, IL5, ISM2, KCNJ4, KCNK15,
KCNRG, KISS1, KLHDC8A, KLK14, LANCL3, LGALS3, LMNTD1, LOC102723971, LPAR5, LRRC3C, LTF, LURAP1L, LY6G6D, LY96, MAGEA12, MAGEA2, MAP3K19, MEIOSIN, MISP3, MLN, MRC1, MRLN, MSX1, MTPN, MYH6,
MYH7B, MYO16, NAA11, NACC2, NANS, NDP, NDST4, NDUFS6, NHERF4, NLRP10, NLRP5, NOX1, NOXRED1, NPIPA9, NPIPB7, NRROS, NXPE1, NYX, OASL, OR51I2, OR52H1, OTUB2, PAH, PDK1, PGA5,
PGAM4, PGD, PGK1, PJA2, PKP4, PLAAT2, PLCD4, PLEKHG7, PNLDC1, POTEJ, POU2F1, PPP1R12A, PRR35, PRSS21, PRX, PSKH2, PSMA8, PXN, RAX, RGPD3, RHOXF2, RIBC1, RIMBP2, RNF222, SCAF8,
SESTD1, SFTPD, SIRPG, SIX2, SLA2, SLC22A10, SLC22A13, SLC22A7, SLC23A3, SLC25A41, SLC37A2, SLC38A12, SLC3A1, SLC6A17, SLFN11, SLFN12L, SMYD2, SOX18, SOX30, SPI1, SPMIP3, SRD5A2, SSPN, STAP1, SULT1A4,
SUN3, SYCE3, SYCP2, TAS2R13, TAS2R43, TBATA, TCERG1L, TEKT2, TIMM10B, TLX2, TMEM184A, TMEM225B, TMPRSS3, TNFRSF18, TP63, TRAF3IP3, TRIM77, TRPV5, TSGA10IP, TTC16, TUBB8, UBE2QL1, UBQLNL, UPK3B, VIT,
VMO1, WFDC11, XKR3, ZMYND11, ZNF649, ZNF716
